Organism: Homo sapiens
Source: Enrichr library LINCS L1000 Chem Pert
Set type: genes differentially expressed after treatment with a drug or compound
Resource: https://clue.io/

Up-regulated or higher (166):
ENSA, CCNG2, OAT, CBLL1, ALDH1L1, DNMT3L, DYNC2LI1, STIMATE, ITGB5, HHLA1, AKR1B1, ABCA5, HCRTR2, CHMP4A, LAP3, AQP1, RPA2, TOR1AIP1, CPED1, CCDC86, BTNL2, DCAF10, PPARG, HLF, HNF4G,
BAP1, HLA-C, ARHGEF3, TATDN2, AIRIM, DRD2, EPN2, PTK2B, DCUN1D4, ITGB6, UBQLN2, JPT2, ACP2, GPR107, ADD3, CZIB, INF2, FRS3, SLC27A3, CCDC59, EDA, HSPH1, ATP6AP2, ANP32A, ALG8,
CHD1L, NR0B2, CCDC144A, ADCY2, WASHC3, C5, CDKN3, NABP1, BICRAL, ICOS, GALNT3, GDI2, MPC2, ERLIN1, MPIG6B, DDX31, GLUL, FERRY3, HDAC1, GABRA3, CREBL2, BRD3OS, ZNF821, AASS, CHAF1A,
HEMK1, AP2S1, FUS, PLCE1, DAPK1, CCND1, DNAH9, GOLGB1, FOXRED2, UTP25, CBFA2T2, ZNF83, EDEM3, ATP11B, C11orf71, HACD3, PRKAG2, CCL25, FBXL12, DICER1, CDHR1, ZWINT, BTF3P11, CORIN, GTSE1,
EPOR, GABRB3, PLK1, HSD17B11, ASRGL1, JUN, VWA7, THAP11, UBE2C, ABR, ADH5, SYK, ANP32E, AKR1C2, CSHL1, PAX4, DECR2, CRTAP, CHRNA9, UNC93B1, TMEM39B, CAT, GZMA, MELK, ACP1,
UTP14A, MVB12B, CASP5, RRAGA, NOL7, AGGF1, CACNA1G, GUCY1B1, NR0B1, FSCN1, APOOL, CAV2, TPM1, TCERG1, MNAT1, FTSJ3, TGFB2, ALDH7A1, NPM1, CAP1, CEP83, SMNDC1, MCOLN1, GRSF1, HSP90B1,
DYRK2, C2CD5, CPD, ZNF512B, PLS1, NPAS2, EZH1, APOE, GAPVD1, BCL2L14, NPPB, PRCP, CEP76, ASCC1, CA14, IGHM

Down-regulated or lower (295):
AAMDC ABCC5 ABCD1 ABHD2 ACAD8 ACOT13 ACOT7 ACSBG1 ACTB ACTR5 ADAM17 ADAM3A ADAM5 ADCY1 ADCY2 ADGRB3 ADGRE3 ADO ADSS2 AGGF1 AHCYL2 AICDA AKTIP ALAD ALOX5
ALOX5AP ALPL AMD1 AMH ANKRD12 ANKRD2 ANKRD27 ANKRD36BP2 ANO10 ANXA3 AOAH AP4S1 APAF1 API5 APLNR APPBP2 ARHGAP25 ARHGAP26 ARHGDIB ARHGEF10 ARHGEF40 ARL1 ARMC8 ARMC9 ARMCX5
ARSB ASB1 ASNS ATM ATP2B1 ATP5MJ ATP5PB ATP6V1D ATP8B4 BACH1 BBLN BBS4 BBS7 BCAR3 BCKDHB BCL6 BCLAF1 BLCAP BOP1 BTN3A1 C2CD2 C2orf72 C6orf62 CACFD1 CACNB1
CACNG1 CADM4 CALR CAMLG CAPNS1 CASK CASKIN2 CASP10 CASP7 CCL8 CCNK CCT8L2 CCZ1 CD1E CD47 CD6 CD84 CD86 CDC14A CDC14B CDC16 CDC25A CDC42EP3 CDH18 CDKL5
CENPA CENPE CES3 CETP CHL1 CHRNA4 CHST3 CIAPIN1 CIC CLDN1 CLEC5A CLIC4 CLN3 CLTC CLTCL1 CNIH1 CNOT4 CNPY2 CNTLN COA1 COL10A1 COL11A1 COL16A1 COL4A6 COL5A1
COMMD8 COPB2 COPE COPZ1 COX5B COX7A2 COX7B CPNE6 CPSF7 CRB1 CRK CRKL CRYBB1 CTNNA1 CTSE CYB5R2 CYLD CYP1A1 CYP2C9 DAXX DBN1 DBP DCAKD DDOST DDX27
DEGS1 DENND5A DLD DLX4 DNAAF1 DNAJC1 DNAJC9 DOT1L DUSP3 DYRK1B EGFR EHBP1 EIF4G1 ELMO1 EML3 EPHA4 ERN1 ETV5 FAM53B FASTK FBXW4P1 FCAR FDFT1 FERMT2 FGF18
FGFR3 FLAD1 FLJ11292 FOLH1 FRAT1 FRAT2 FUBP1 FUT2 FXYD3 GABPB1 GABRA5 GABRG2 GABRP GAS7 GFI1B GHR GK GMIP GML GMNN GMPR2 GNAS GNB3 GPATCH3 GPLD1
GPM6A GPX7 GRAMD1C GRIN1 GRK3 GTF2A1 GTF2H4 GUCA2B GUCY1A2 H2AC16 H2AC4 H2AC6 H2AC8 H2AZ2 H2BC5 H2BC8 HES1 HNRNPC HNRNPL HOXC4 HPCA HROB IDH3G IFNA14 IFNA16
IKBKE IMPG1 INO80B INPP1 JMJD6 KIF14 KIFBP KLHL22 LAGE3 LINC00574 LINC01565 LRRC41 LSR LYRM1 MIR9-1HG MRM2 MRPL12 MTA1 MYL9 NAV2 NENF NGRN NT5DC2 OXCT1 P2RY2
PCM1 PCMT1 PDLIM2 PEBP1 PGM1 PIGB POU4F3 PPARD PPP1R15A PRR5 PRUNE1 PSME2 PTPRC PUF60 RAB5IF RAC2 RADX REEP4 RPL39L RPN1 RREB1 RRP12 RUVBL1 SACK1E SATB1
SCP2 SHC1 SLC35F6 SNHG20 SPOUT1 ST6GALNAC2 STAT5B STX4 SUGCT SYNRG TFDP1 TGFBR2 TIMM17B TMA16 TMEM259 TOR1A TRAM2 WASF3 YWHAH-AS1 ZC2HC1C

Gene set: CPC006 A375 24H-ro 28-1675 ?-160.0
